Set: SA-1456352
Species: Homo sapiens
Database: Harmonizome dataset LINCS L1000 CMAP Chemical Perturbation Consensus Signatures
Set type: small molecule perturbation
Association: gene-small molecule associations by differential expression of gene following small molecule perturbation
Measurement: gene expression by L1000 assay

Increased expression (1):
CDC25B
